# Genes Up-Regulated In Cerebellum Of 12 Week Old Atxn1[154Q/2Q] Vs WT GSE122099

Organism: Mus musculus
Source: Enrichr library HDSigDB Mouse 2021
Set type: gene signatures collected for Huntington's disease research
Resource: https://www.hdinhd.org/

Genes (801):
Slit3, Rab15, Marchf7, Relch, Gpd2, Utrn, Actr10, Meis1, Slc17a7, Supv3l1, E2f3, Gramd4, Fbxo21, Maml3, Hook1, Fam76b, Phf20l1, Nipbl, Cadps2, Pum2, Eny2, Cdh8, Fam117b, Uqcrc2, Cmtr2,
Rnf2, Cgn, Asxl1, Ppm1d, Slc16a14, Dlg3, Tmtc2, Ehd3, Mex3b, Fancg, Smc5, Ttc13, Wdr43, Gnb5, Camsap2, Paox, Ctsl, Lrpap1, Wdr1, Dclk2, Pik3r1, Zbtb10, Tiam2, Nyap2, Tlx3,
Kptn, Ppp2r1b, Srsf2, Pbrm1, Pabpc1, Pank3, Flrt3, Fgf5, Slc25a16, Eml6, Sdc2, Rnf217, Ddx46, Ppp3cc, Fmr1, Dgkd, Cdon, Sh2b2, Atp2b1, Mpnd, Gpm6a, Dmap1, Nav3, Cbfa2t3, Adam10,
Tgfb3, Tmem65, Bicd1, Tapt1, Ints6, Pax6, Fstl5, Cdh15, Ldlrad4, Kcnb2, Hace1, Xkr4, Nlgn1, Hrk, Git2, Ankrd29, Rem2, Tbc1d16, Meg3, Ryr2, Osgin2, Tmem131l, Tigd2, Pcgf2, Spon1,
Grn, Ltbp2, Barhl2, Stat1, Aacs, Trpc1, Cidea, Mars2, Foxn2, Mctp1, Tnik, Jakmip3, Kbtbd11, Pabpn1, Cemip, Zbtb6, Ints2, Cct6a, Map3k2, Gpc6, Bpnt1, Nhlh2, Mark3, Cntn6, Cntln,
Osbpl11, Otud7a, Ly6e, Metap2, Lysmd3, Fam110b, Vegfa, Rlf, Tcf4, Zfx, Rev3l, Bag2, Sdk1, Slc7a8, Tmem255a, Ablim3, Ephb1, Brpf3, Sv2b, Znrf2, Rnf122, Snx24, Stag1, Amer2, Mblac2,
Mbtps2, Atf5, Psip1, Dennd4c, Nfkb1, Plod2, Bach1, Rnf39, Lynx1, Tardbp, Efr3a, Naa40, Ankrd50, Nfxl1, Sfxn1, Adamts6, Epc1, Ppl, Sema5a, Hmgn3, Ptpn3, Fem1a, Gnptg, Klf13, Bcl2l13,
Atxn10, Erc1, Nckap5l, Gpr85, Cadm1, Glipr2, Ppp6r3, Kdm6a, Tsnax, Arglu1, Trim32, Macroh2a2, Tent4b, Zfyve28, Hmgb1, Sbf2, Clk4, Bdh1, Kdm5a, Smc6, Ccnd1, Slc6a15, Armcx4, Cblb, Wsb1,
Bcl2l15, Gpr150, Cacng4, Stk3, Epb41l4b, Hnrnpr, Samd14, Mpdz, Zic3, Lrp1b, Clcn4, Nae1, Tacc2, Cdyl, Dnmt3a, Tnc, Trim33, Cwf19l2, Rdh13, Nalcn, Dpysl4, Nfia, Gprin3, Usp18, Ogfr,
Pnn, Xrn1, Calb2, Vps37b, Hyls1, Gdi1, Zc3hav1, Atrx, Pgap3, Dele1, Celf4, Asxl2, Epm2a, Sh2d3c, Med13l, Parp12, Phf12, Camk2d, Lrfn1, Flna, Smap1, Zfand5, Chchd7, Fabp7, Kdm5b,
Afap1, Ybx1, Proser2, Zcchc14, Fxyd6, Tarbp1, N4bp3, Cdc42bpg, Nol4, Mtm1, Pfkp, Lrrtm2, Slc22a4, Rsad1, Purb, Ago1, Elmo2, Fus, Cbx4, Inpp4b, Ankrd44, Csmd3, Maml1, Pkd2, Casp3,
Pcdh9, Cep170, Ryr3, Tshz1, Slc2a9, Pdhb, Sap18, Lin7c, Pxylp1, Lrrc4, Ythdf3, Metap1d, Cetn3, Isg15, St6galnac4, Senp6, Ube2e3, Myo1c, Arid1b, Parva, Naa16, Tasor, Klhl24, Capn5, Necab1,
Kcnk9, Eif1ax, Prdm8, Scn2a, Klhdc10, Akap12, Ust, Rp9, Ahdc1, Mrln, Cntn1, Wdr44, Pgm2l1, Anp32a, Lrch2, Rasa4, Nr2f1, Fuom, Dazap1, Zfp90, Vezt, Casp8ap2, Ephx4, Pde3a, Exoc6,
Dnajb5, Nasp, Med13, Mpv17l, Prxl2b, Slitrk4, Jun, Tpcn2, Hs3st1, Rsad2, Ncoa6, Pde1c, Gpd1l, Frrs1l, Fyn, Serpinb2, Tet3, Coro1a, Heca, Map3k1, Tmem164, Pkp2, Synpr, Fam184b, Cbx8,
Ttc14, Comp, Prom1, B4galt6, Ppp4r1, Rsbn1l, Dab2ip, Gpd1, Rfx7, Chd7, Slitrk1, Ptbp2, Zic5, Hcn1, Idh3a, Slc9a9, Foxj3, Hnrnpa0, Kidins220, Lypla1, Tunar, Amph, Unc45a, Satb1, Slc35a3,
Cirsr, Prrc1, Lrrn1, Tmem132c, mt-Nd4l, Ncoa2, Etfa, Snx30, Prdm11, Cdkn1b, Lgr6, Dnttip2, St8sia3, Epha3, Cpsf4l, Gbp2b, Kmt5b, Slc8a3, Tpm1, Elp4, Zmynd11, Cacna1d, Cyfip1, Cdc25a, Cenpb,
Syt4, Pcsk7, Fam135a, Mir670hg, Mab21l1, Cask, Arhgef15, Cdh7, Crtc3, Cd70, Vash1, Fnip1, Clmp, Cd47, Ppfia2, Tmem63c, Ptbp3, Ctdp1, Slc7a4, Usp46, Slc6a8, Extl2, Bbip1, Stat5b, Rabggtb,
Eif2ak2, Coro1c, Cemip2, Decr1, Btg2, Polr2a, Sstr3, Ntrk3, Amer3, Mcu, Dennd11, Amfr, Gas1, Csmd2, Col5a3, Rcan3, Unc5c, Syt14, Phactr1, Rad21, Ubr3, Robo1, Zfpm2, Trpm7, Ppp4r3b,
Slc75a1, Cul4a, Sobp, Patz1, Rtn1, Creb3l1, Jph1, Rab21, Mageh1, Spast, Bcl10, Dab1, Tcerg1, Sox4, Nrxn1, Rnmt, Hdx, Asic2, Prpf40a, Igsf10, Bahcc1, Slc44a5, Ikzf5, Nfyc, Pcdhgb6,
Zfp3, Copb1, Tut7, Faah, Mtmr1, Fut10, Trak2, Brinp3, Hnrnpdl, Lhfpl2, Ptprj, Kcnj3, Itga4, Gpr158, Dlat, Kremen1, Rpl5, Elovl2, Thoc2l, Kcnk1, Toe1, Nfyb, Zbtb37, Lemd3, Dennd1a,
Tle3, Riok1, Nrip1, Hydin, Adamts18, Nipsnap2, Pak5, Cggbp1, Carmil1, Tmem201, Mapkbp1, Unc13c, Slc35f3, Rsrp1, Ric1, Map3k5, Rapgef1, Nrxn3, Kcnmb4, Phf2, Iqgap2, Angpt1, Kcnh1, Lyn, Hk1,
Prkce, Ebf1, Acvr1c, Me3, Rtp4, Lpp, Cdc42ep4, Tnfrsf11b, Kctd8, Mysm1, Eea1, Plekha5, Rbak, Tshz3, Srsf5, Cacna1i, Agps, Top2b, Eps8, Pik3cd, Ddt, Nrde2, Slc4a7, Clasp2, Cnksr3,
Abl2, Uck2, Rabgap1l, Fam53c, Nfix, Agpat5, Frem1, Atf7ip, Csf2ra, Hivep1, Tmem169, Snca, B3gat2, Nav2, Ncald, Rims2, Gtf3c6, Tulp4, Cdc40, Tesc, Ephb2, Nxn, Srsf12, Hsd11b1, Cacna1e,
Syncrip, Gtf2ird2, Eri2, Rmnd5b, Pex19, Syt1, Epha7, Rbm39, Fbxo11, Iws1, Tap2, Dhx32, Armc8, Eloa, Marcks, Pkia, Spry2, Rsrc2, Taok3, Itgb3, Chl1, Msl2, Smad1, Xrn2, Inka2,
Syp, Rab11fip2, Crmp1, Caprin2, Nemp2, Arfgef3, Mtmr12, Uncx, Commd2, Btbd8, Alg6, Cacna1c, Phf3, Acadm, Slc25a5, Fancl, Nfrkb, Rasa3, Golm1, Egln1, Epc2, Il1r1, Fut8, Scaper, Baz2b,
Rbm3, Ppp1r12a, Sv2c, Fads3, Myef2l, Pclo, Vat1l, Hdac1, Eps8l1, Parp4, Clock, Homer2, Hnrnpa3, Rbm27, Ttc9, Klhl42, Crebbp, Lca5, Mbtd1, Hmgcll1, Eif4e3, Mcl1, Kank2, Cers4, Nck2,
Lpcat1, Snx2, Armcx3, Plxna2, Trhde, Creb5, Arhgap21, Syndig1l, Nfib, Sfi1, Ncam1, Bmp5, Dhrs7, Osbpl3, Pdha1, Lancl2, Aph1b, Rb1, Cdkn2c, Cald1, Col19a1, Arhgef10l, Ulk2, Setbp1, St18,
Dcaf7, Parp14, Jund, Luc7l3, Idh3g, Ctbp2, Ice1, Csnk1g1, Pkib, Hivep2, Phykpl, Cnot6l, Acadvl, Arid4a, Rybp, Ccdc71l, Maf1, Ppm1h, Pcdhb16, Rcor3, Ppp1r14c, Aph1a, Cux1, Etv4, Tmem51,
Pard6g, Galt, Irf7, Atp6v0a1, Ccnjl, Peli2, Ttc9b, Muc15, Csnk1g3, Ifit1bl1, Slc7a5, Abhd16a, Grik2, Tet1, Bbx, Ppargc1b, Slc39a6, Fem1b, Cadm2, Rhbdf1, Clic1, Cacna1b, Hmgn5, Plpp7, Ipcef1,
Smc3, Casd1, Sema3a, Tulp3, Kcnj6, Slc25a3, Bmi1, Tet2, Pcf11, Serpinb8, Pcdhb17, Sprn, Kirrel2, Trpv2, Hecw2, Cc2d1a, Radil, Sez6, Dsc2, Onecut2, Ppp4r2, Tceal5, Usp1, Gpr22, Stard4,
Prox1, Katnbl1, Mb21d2, Ezh2, Trmt9b, Slk, Slc2a6, Ntn4, Fam13a, Ankrd39, Lmnb1, Scrn1, Ntf3, Angel1, Dhx36, Brd3, Slitrk2, Hip1, Son, Sfrp4, Dpf3, Dido1, Rprd2, Chic2, Minar1,
Trip4, Fut9, Ccser1, Sptbn1, Cadm3, Tia1, Prkci, Reln, Stxbp5, Ss18, Haus4, Antxr2, Zc2hc1a, Zbtb20, Tdg, Ints6l, Capn1, Hivep3, Mindy2, Nr2f2, Myt1, Tceal8, Lnx2, Ldoc1, Tmod1,
Nsmaf

Study: GSE122099
